Gene list: CPD002 MCF7 24H-etanidazole-10.0
Species: Homo sapiens
Database: Enrichr library LINCS L1000 Chem Pert
Set type: genes differentially expressed after treatment with a drug or compound
Resource: https://clue.io/

Up-regulated or higher (91):
- COIL (coilin)
- DNMT1 (DNA methyltransferase 1)
- COPZ1 (coat protein complex I subunit zeta 1)
- ARHGEF18 (Rho/Rac guanine nucleotide exchange factor 18)
- ABHD6 (abhydrolase domain containing 6, acylglycerol lipase)
- COPS7B (COP9 signalosome subunit 7B)
- JMJD7 (jumonji domain containing 7)
- SYNRG (synergin gamma)
- TCF3 (transcription factor 3)
- IGHM (immunoglobulin heavy constant mu)
- NR4A2 (nuclear receptor subfamily 4 group A member 2)
- MVB12B (multivesicular body subunit 12B)
- CLU (clusterin)
- MPZL1 (myelin protein zero like 1)
- MTCL1 (microtubule crosslinking factor 1)
- PRDM4 (PR/SET domain 4)
- MIA2 (MIA SH3 domain ER export factor 2)
- COPS8 (COP9 signalosome subunit 8)
- ITGA2 (integrin subunit alpha 2)
- ZNF768 (zinc finger protein 768)
- ITGB4 (integrin subunit beta 4)
- PPP1R7 (protein phosphatase 1 regulatory subunit 7)
- CXCR4 (C-X-C motif chemokine receptor 4)
- SOS2 (SOS Ras/Rho guanine nucleotide exchange factor 2)
- CEP68 (centrosomal protein 68)
- MLEC (malectin)
- PATJ (PATJ crumbs cell polarity complex component)
- TBX10 (T-box transcription factor 10)
- PAX8 (paired box 8)
- ID4 (inhibitor of DNA binding 4)
- ZNF83 (zinc finger protein 83)
- IFNA14 (interferon alpha 14)
- DMWD (DM1 locus, WD repeat containing)
- UCP3 (uncoupling protein 3)
- POU3F2 (POU class 3 homeobox 2)
- XK (X-linked Kx blood group antigen, Kell and VPS13A binding protein)
- COL10A1 (collagen type X alpha 1 chain)
- PLXNB2 (plexin B2)
- TAPBPL (TAP binding protein like)
- GINS3 (GINS complex subunit 3)
- ZXDB (zinc finger X-linked duplicated B)
- PRR14 (proline rich 14)
- NRTN (neurturin)
- LHCGR (luteinizing hormone/choriogonadotropin receptor)
- ABI2 (abl interactor 2)
- SERPINA6 (serpin family A member 6)
- TM9SF1 (transmembrane 9 superfamily member 1)
- CYP51A1 (cytochrome P450 family 51 subfamily A member 1)
- CXCR5 (C-X-C motif chemokine receptor 5)
- CSK (C-terminal Src kinase)
- JPT2 (Jupiter microtubule associated homolog 2)
- CAD (carbamoyl-phosphate synthetase 2, aspartate transcarbamylase, and dihydroorotase)
- PTMA (prothymosin alpha)
- ARIH1 (ariadne RBR E3 ubiquitin protein ligase 1)
- IL22RA1 (interleukin 22 receptor subunit alpha 1)
- ATP8B2 (ATPase phospholipid transporting 8B2)
- TCEAL4 (transcription elongation factor A like 4)
- ZXDC (ZXD family zinc finger C)
- NPHP4 (nephrocystin 4)
- ZNF821 (zinc finger protein 821)
- KIF17 (kinesin family member 17)
- SHTN1 (shootin 1)
- INTS9 (integrator complex subunit 9)
- C1orf35 (chromosome 1 open reading frame 35)
- IFI44L (interferon induced protein 44 like)
- FERMT2 (FERM domain containing kindlin 2)
- BMP10 (bone morphogenetic protein 10)
- INO80B (INO80 complex subunit B)
- ENSA (endosulfine alpha)
- NPTN (neuroplastin)
- ACAA2 (acetyl-CoA acyltransferase 2)
- PGAM1 (phosphoglycerate mutase 1)
- ITPR1 (inositol 1,4,5-trisphosphate receptor type 1)
- PPFIBP2 (PPFIB scaffold protein 2)
- ZNF492 (zinc finger protein 492)
- BCL6 (BCL6 transcription repressor)
- CPSF4 (cleavage and polyadenylation specific factor 4)
- IKBKB (inhibitor of nuclear factor kappa B kinase subunit beta)
- ITCH (itchy E3 ubiquitin protein ligase)
- NPRL3 (NPR3 like, GATOR1 complex subunit)
- PPIA (peptidylprolyl isomerase A)
- PRAMEF11 (PRAME family member 11)
- ALDH7A1 (aldehyde dehydrogenase 7 family member A1)
- EPOR (erythropoietin receptor)
- BICD2 (BICD cargo adaptor 2)
- MARS1 (methionyl-tRNA synthetase 1)
- PIGF (phosphatidylinositol glycan anchor biosynthesis class F)
- ALG12 (ALG12 alpha-1,6-mannosyltransferase)
- MEAK7 (MTOR associated protein MEAK7)
- COLGALT2 (collagen beta(1-O)galactosyltransferase 2)
- PPP1CA (protein phosphatase 1 catalytic subunit alpha)

Down-regulated or lower (26):
EIF4B, FAM163A, AAK1, HADHB, USP14, ADGRB3, GH1, RFNG, RAB27A, BRCA2, TMEM109, AP1M2, CASKIN2, ABCG1, RGS5, SLC25A16, DNTTIP2, APOC4, ANKRD36BP2, CASP10, ASGR2, ARL6IP4, GATA3, GABRA4, GNAQ,
LYRM1
